Set: niclosamide-4018
Species: Homo sapiens
Database: Harmonizome dataset CMAP Signatures of Differentially Expressed Genes for Small Molecules
Set type: small molecule perturbation
Association: gene-small molecule associations by differential expression of gene following small molecule perturbation
Measurement: gene expression by microarray

Increased expression (100):
- AMIGO2 (adhesion molecule with Ig like domain 2)
- ANKRD12 (ankyrin repeat domain 12)
- AREG (amphiregulin)
- ASNS (asparagine synthetase (glutamine-hydrolyzing))
- ATF3 (activating transcription factor 3)
- ATF4 (activating transcription factor 4)
- AVPR1A (arginine vasopressin receptor 1A)
- CAMK4 (calcium/calmodulin dependent protein kinase IV)
- CBS (cystathionine beta-synthase)
- CCNG2 (cyclin G2)
- CD55 (CD55 molecule (Cromer blood group))
- CD58 (CD58 molecule)
- CD6 (CD6 molecule)
- CDKN1A (cyclin dependent kinase inhibitor 1A)
- CEBPB (CCAAT enhancer binding protein beta)
- CEBPG (CCAAT enhancer binding protein gamma)
- CHAC1 (ChaC glutathione specific gamma-glutamylcyclotransferase 1)
- CLTCL1 (clathrin heavy chain like 1)
- CSGALNACT2 (chondroitin sulfate N-acetylgalactosaminyltransferase 2)
- CTH (cystathionine gamma-lyase)
- CXCL2 (C-X-C motif chemokine ligand 2)
- DCTN1 (dynactin subunit 1)
- DDIT3 (DNA damage inducible transcript 3)
- DDIT4 (DNA damage inducible transcript 4)
- DGKE (diacylglycerol kinase epsilon)
- DNAJB9 (DnaJ heat shock protein family (Hsp40) member B9)
- DUSP1 (dual specificity phosphatase 1)
- DYRK3 (dual specificity tyrosine phosphorylation regulated kinase 3)
- ECM2 (extracellular matrix protein 2)
- EFR3B (EFR3 homolog B)
- EML2 (EMAP like 2)
- FERMT2 (FERM domain containing kindlin 2)
- FGF2 (fibroblast growth factor 2)
- GEM (GTP binding protein overexpressed in skeletal muscle)
- GFPT1 (glutamine--fructose-6-phosphate transaminase 1)
- GK (glycerol kinase)
- GK3 (glycerol kinase 3)
- HDAC9 (histone deacetylase 9)
- HERPUD1 (homocysteine inducible ER protein with ubiquitin like domain 1)
- HMOX1 (heme oxygenase 1)
- HSPBAP1 (HSPB1 associated protein 1)
- IFI16 (interferon gamma inducible protein 16)
- IL33R (interleukin 33 receptor)
- IL6 (interleukin 6)
- INHBE (inhibin subunit beta E)
- INSIG1 (insulin induced gene 1)
- IRS2 (insulin receptor substrate 2)
- ITPR2 (inositol 1,4,5-trisphosphate receptor type 2)
- KDM7A (lysine demethylase 7A)
- KLF4 (KLF transcription factor 4)
- KLHL24 (kelch like family member 24)
- KMO (kynurenine 3-monooxygenase)
- LARP6 (La ribonucleoprotein 6, translational regulator)
- LDLR (low density lipoprotein receptor)
- LIPG (lipase G, endothelial type)
- MAFG (MAF bZIP transcription factor G)
- MARS1 (methionyl-tRNA synthetase 1)
- MORC1 (MORC family CW-type zinc finger 1)
- N4BP2L2 (NEDD4 binding protein 2 like 2)
- NFIL3 (nuclear factor, interleukin 3 regulated)
- NIBAN1 (niban apoptosis regulator 1)
- NUPR1 (nuclear protein 1, transcriptional regulator)
- OAZ3 (ornithine decarboxylase antizyme 3)
- OGA (O-GlcNAcase)
- PCK2 (phosphoenolpyruvate carboxykinase 2, mitochondrial)
- PMAIP1 (phorbol-12-myristate-13-acetate-induced protein 1)
- POU2F2 (POU class 2 homeobox 2)
- PPP1R15A (protein phosphatase 1 regulatory subunit 15A)
- PRELID3A (PRELI domain containing 3A)
- PSAT1 (phosphoserine aminotransferase 1)
- PSPH (phosphoserine phosphatase)
- PTGS2 (prostaglandin-endoperoxide synthase 2)
- PTX3 (pentraxin 3)
- RGS4 (regulator of G protein signaling 4)
- RND3 (Rho family GTPase 3)
- RPL35A (ribosomal protein L35a)
- S100P (S100 calcium binding protein P)
- SCD (stearoyl-CoA desaturase)
- SLC1A4 (solute carrier family 1 member 4)
- SLC25A36 (solute carrier family 25 member 36)
- SLC30A1 (solute carrier family 30 member 1)
- SLC3A2 (solute carrier family 3 member 2)
- SLC7A1 (solute carrier family 7 member 1)
- SLC7A11 (solute carrier family 7 member 11)
- SOS2 (SOS Ras/Rho guanine nucleotide exchange factor 2)
- SQSTM1 (sequestosome 1)
- ST7L (suppression of tumorigenicity 7 like)
- STC2 (stanniocalcin 2)
- STX3 (syntaxin 3)
- TGIF1 (TGFB induced factor homeobox 1)
- THBD (thrombomodulin)
- TMEFF1 (transmembrane protein with EGF like and two follistatin like domains 1)
- TMEM140 (transmembrane protein 140)
- TRIB3 (tribbles pseudokinase 3)
- UTP14A (UTP14A small subunit processome component)
- XBP1 (X-box binding protein 1)
- ZNF165 (zinc finger protein 165)
- ZNF24 (zinc finger protein 24)
- ZNF391 (zinc finger protein 391)
- ZNF75D (zinc finger protein 75D)

Decreased expression (97):
- BACH2 (BACH transcriptional regulator 2)
- PLEKHA6 (pleckstrin homology domain containing A6)
- B4GALNT1 (beta-1,4-N-acetyl-galactosaminyltransferase 1)
- KYAT1 (kynurenine aminotransferase 1)
- RAPGEFL1 (Rap guanine nucleotide exchange factor like 1)
- DLK2 (delta like non-canonical Notch ligand 2)
- HAS2 (hyaluronan synthase 2)
- SYT17 (synaptotagmin 17)
- PAN2 (poly(A) specific ribonuclease subunit PAN2)
- DNAH7 (dynein axonemal heavy chain 7)
- ZCWPW1 (zinc finger CW-type and PWWP domain containing 1)
- SOX9 (SRY-box transcription factor 9)
- IL1R1 (interleukin 1 receptor type 1)
- APOC4 (apolipoprotein C4)
- MX1 (MX dynamin like GTPase 1)
- FZD8 (frizzled class receptor 8)
- LRRC61 (leucine rich repeat containing 61)
- ST3GAL5 (ST3 beta-galactoside alpha-2,3-sialyltransferase 5)
- RIN1 (Ras and Rab interactor 1)
- GPR3 (G protein-coupled receptor 3)
- KLHL3 (kelch like family member 3)
- EVPL (envoplakin)
- GTF3C5 (general transcription factor IIIC subunit 5)
- ZFP30 (ZFP30 zinc finger protein)
- SRD5A3 (steroid 5 alpha-reductase 3)
- SLC26A6 (solute carrier family 26 member 6)
- LHPP (phospholysine phosphohistidine inorganic pyrophosphate phosphatase)
- GBX2 (gastrulation brain homeobox 2)
- CA9 (carbonic anhydrase 9)
- SUOX (sulfite oxidase)
- ZNF215 (zinc finger protein 215)
- CLUHP3 (CLUH pseudogene 3)
- PLPP3 (phospholipid phosphatase 3)
- LRP5L (LDL receptor related protein 5 like (pseudogene))
- TGFBR3 (transforming growth factor beta receptor 3)
- MAST3 (microtubule associated serine/threonine kinase 3)
- SLITRK5 (SLIT and NTRK like family member 5)
- NDP (norrin cystine knot growth factor NDP)
- NOD1 (nucleotide binding oligomerization domain containing 1)
- RAB3IL1 (RAB3A interacting protein like 1)
- ZNF778 (zinc finger protein 778)
- MN1 (MN1 proto-oncogene, transcriptional regulator)
- FARP2 (FERM, ARH/RhoGEF and pleckstrin domain protein 2)
- RSPH14 (radial spoke head 14 homolog)
- HSD17B8 (hydroxysteroid 17-beta dehydrogenase 8)
- LMNB1 (lamin B1)
- DBF4B (DBF4B-CDC7 kinase regulatory subunit)
- B4GALT2 (beta-1,4-galactosyltransferase 2)
- SLAMF7 (SLAM family member 7)
- BTF3P11 (basic transcription factor 3 pseudogene 11)
- INHBB (inhibin subunit beta B)
- PRR15L (proline rich 15 like)
- IFIT1 (interferon induced protein with tetratricopeptide repeats 1)
- LYL1 (LYL1 basic helix-loop-helix family member)
- LZTR1 (leucine zipper like post translational regulator 1)
- SSTR4 (somatostatin receptor 4)
- GALK1 (galactokinase 1)
- SLC9A5 (solute carrier family 9 member A5)
- IRAK4 (interleukin 1 receptor associated kinase 4)
- MMP9 (matrix metallopeptidase 9)
- ARRB2 (arrestin beta 2)
- NTSR1 (neurotensin receptor 1)
- EPN3 (epsin 3)
- UGT8 (UDP glycosyltransferase 8)
- PALMD (palmdelphin)
- ZNF85 (zinc finger protein 85)
- ABCA7 (ATP binding cassette subfamily A member 7)
- SPRY1 (sprouty RTK signaling antagonist 1)
- PTK6 (protein tyrosine kinase 6)
- RGCC (regulator of cell cycle)
- ORC1 (origin recognition complex subunit 1)
- CRMP1 (collapsin response mediator protein 1)
- TNFSF12 (TNF superfamily member 12)
- ALOX12 (arachidonate 12-lipoxygenase, 12S type)
- HOXC4 (homeobox C4)
- ARPIN (actin related protein 2/3 complex inhibitor)
- DNMBP (dynamin binding protein)
- ISYNA1 (inositol-3-phosphate synthase 1)
- NDRG4 (NDRG family member 4)
- MTSS2 (MTSS I-BAR domain containing 2)
- ADGRE2 (adhesion G protein-coupled receptor E2)
- ZNF747 (zinc finger protein 747)
- RHPN1-AS1 (RHPN1 antisense RNA 1)
- FRS3 (fibroblast growth factor receptor substrate 3)
- SLC9A2 (solute carrier family 9 member A2)
- GJA9 (gap junction protein alpha 9)
- PLXNA3 (plexin A3)
- PLD3 (phospholipase D family member 3)
- KCNJ8 (potassium inwardly rectifying channel subfamily J member 8)
- ALG12 (ALG12 alpha-1,6-mannosyltransferase)
- DAGLA (diacylglycerol lipase alpha)
- HDAC7 (histone deacetylase 7)
- PPL (periplakin)
- PEX6 (peroxisomal biogenesis factor 6)
- TSKU (tsukushi, small leucine rich proteoglycan)
- CHMP6 (charged multivesicular body protein 6)
- PIP (prolactin induced protein)
